Organism: Mus musculus
Source: Enrichr library RNAseq Automatic GEO Signatures Mouse
Set type: genes differentially expressed between conditions of a GEO RNA-seq study

Up-regulated or higher (250):
1700066M21Rik, Aak1, Acbd3, Acp3, Acvr1c, Adam17, Adamts1, Ado, AI597479, Aldh3b3, Anp32e, Apip, Apln, Arhgap29, Arhgef38, Arl8b, Arsb, Atp6v1g3, B3gat2, BC002163, BC003331, Bmpr2, Brms1l, C4b, C6,
Cacybp, Camsap2, Casd1, Catspere2, Ccdc93, Cckar, Ccna2, Ccnf, Ccnjl, Cd164l2, Cdc7, Cdca2, Cdh11, Cep192, Chl1, Chordc1, Cnnm2, Cnot11, Creb1, Creb3l2, Crmp1, Cstf3, Scp2, Cthrc1, Cxcl15,
Cyp2f2, Cyp7b1, Dab1, Dbi, Dcun1d2, Dlc1, Dnai4, Dnajc12, Dus4l, Dzip3, Ect2, Edem3, Ednrb, Efcab7, Egfl6, Eif5b, Elf5, Elfn1, Enpep, Ercc5, Ero1b, Fam98a, Fastkd2, Fkbp14, Fli1,
Fnta, Fzd2, Fzd7, Galnt2, Gigyf2, Gm10182, Gm14760, Gm17084, Gm28557, Gm3558, Gm45062, Gm5292, Gm6123, Gm8420, Gopc, Gpx8, Grid1, Gsap, Gtse1, H3f3a, Hacd3, Hdac1-ps, Heatr5b, Hdc, Hltf,
Hnrnph3, Hook3, Hoxa5, Hoxb2, Hoxb3, Hycc2, Id2, Ift54, Ift56, Igfals, Il33, Inpp4b, Ints13, Itgb3bp, Itm2a, Josd1-ps, Kdsr, Kif14, Klhl7, Lacc1, Lgi3, Lig4, Limch1, Lin9, Lrr1,
Lypla1, Lyplal1, Mdc1, Med23, Mfap3l, Mob4, Mpc2, Pfn2, Mphosph9, Mpz, Mrpl44, mt-Atp6, mt-Co1, mt-Co2, mt-Cytb, mt-Nd2, mt-Nd3, mt-Nd4, Mybl1, Nbeal1, Nckap5, Ncoa4-ps, Nfix, Nlk, Nme5,
Npas2, Nphs2, Nrep, Nucks1, Nudt12, Ogfrl1, Orc2, Paqr8, Pard6g, Pcdh18, Pcyox1l, Pdik1l, Pex13, Pgc, Pik3c2b, Pik3r3, Pkdcc, Ppargc1a, Ppp1r14c, Ppp4r4, Prss53, Psme4, Rab11fip3, Rabgap1l, Rcn2,
Retsat, Rlig1, Rmdn2, Rnf149, Ro60, Robo2, Rpe, Rpgrip1l, Rpl15-ps2, Rpl15-ps6, Rrm2, Rtn4rl1, Rtraf-ps, Saxo6, Scamp1, Sccpdh, Septin10, Sertad4, Sftpc, Sgo2a, Slc12a2, Slc16a7, Slc24a5, Slc26a4, Slc27a1,
Slc2a4rg-ps, Slc31a1, Slc39a10, Slco4c1, Smchd1, Soat1, Spast, Srsf1, St8sia4, Stat1, Stxbp4, Suco, Susd4, Suz12, Tada1, Tbc1d19, Tbc1d4, Tbc1d8, Tcea1, Terf1, Tgfbrap1, Thap2, Tle1, Tmco1, Tmem184c,
Tmem9, Tmpo, Trak2, Trappc13, Trim59, Trmt1l, Ttf2, Txlna, Ubxn2b, Ugp2, Usp1, Usp13, Usp21, Usp49, Vamp4, Veph1, Vgll3, Vgll4, Xpr1, Xrcc5, Zbtb41, Zfp41, Zfp467, Zfp638, Zfp979

Down-regulated or lower (247):
Fcna, Klf6, Smad3, Sdcbp2, Rps16, Tnfrsf22, Eps8l2, Klra1, Hapln3, Plk3, S100a6, Cnksr2, Jun, Cox17, Ezr, Prl2c3, Syt2, Sptb, Gm9027, Adamtsl4, Atg9b, Ethe1, Hbegf, Srxn1, Klra4,
Tbrg1, Tnnt2, Rhbdl2, Klf10, Add2, Arrdc4, Tsc22d3, Anxa9, Wfdc3, Ecm1, Smox, Pwwp4d, Rpp25, Fam110c, Rps13, Gm8818, Tgif1, Ift46, Slc2a1, Cpe, Mafk, Acan, Nr1d1, F3, Tmem212,
Pmaip1, Tuft1, Tmem254, Tchh, Cystm1, Prkg2, Vill, Trpc1, Hrc, Cdh6, Bhlhe40, Fosl2, Eola1, Arih2, Slc9a2, Fos, Tdrp, Capn5, Pfkfb3, Zbtb32, Atf3, Krtap17-1, Maff, Gsn, Csrnp1,
Sytl3, Wee1, Nabp1, H1f0, S100a8, Adnp2, Iffo2, Bok, Cfap157, Akr1b8, Krt8, Pax9, Hes1, Cfap184, Trim15, Nr4a1, Rhof, Dusp1, Lefty1, Cish, Per1, Rps25, Tacc2, Rasgef1b, Or2y7,
Rhpn2, Itpkc, Krt80, Bcr, Tmprss11e, Cdh17, Camk2b, Tnfrsf23, Eps8, Ahnak, Irak2, Rps3, Klhl38, Zfp708, Slc25a25, Ets2, Lif, Krt88, Capg, Zc3h12a, Slc6a8, Rps17, Gm11331, Lmbr1l, B4galt5,
Peak1, Sat1, Nbl1, Prl2c2, Dusp10, Etv3, Zbtb21, Itga2b, Psmd8, Enkur, Cxcl16, Dusp18, Lgals3, Bco1, Rps19, Ptger4, Igsf23, Emp1, Areg, Relb, Card14, Scg2, Nfkbiz, Ripk4, Abcc1,
Epcip, Cdhr2, Trim40, Irf8, Zfp36, Mpzl3, Ccdc88b, Rhoc, Phlda1, Sprr1a, Eps8l3, Fam43a, Anxa11, Rab6b, Gpr137b, Cd300lb, S100a9, Zfand2a, Rnh1, Trib1, S100a10, Rap2b, Serpine1, Ckb, Plaur,
Gm28035, Numbl, Serpinb6a, Rassf1, Ptk2b, Egr1, Ubc, Krt19, Arhgap40, Sgk2, Thnsl1, Uap1l1, S100a16, Eid3, Tnf, Tiparp, Pkp1, Igf2bp2, Pnp, Ccdc9, Carhsp1, Trdv4, Slc20a1, Napa, Fosb,
Actn1, Klf4, Hmga1, Ndrg1, Ptrh1, Shc2, Ier3, Sowahb, Ifrd1, Gm5537, Cldn4, Osgin1, Ncoa4, Fbln2, H3f3b, Ldlrap1, Fam171a1, Myc, Serinc2, Crip1, Ly6m, Ier5, 4930562C15Rik, Krt18, Ric8a,
Hmga2, Zfp941, Glp1r, Muc2, Styk1, Fosl1, Plekhg3, Ppp1r15a, Tob1, S100a14, Cdk3, Cry2, 4930523C07Rik, Slc25a30, Rcan1, Rassf4, Ctsl, Anxa1, Eno1b, Npy, Upk3bl, Neurl3

Gene set: Spc Kp Kpg1 Tumours GSE138756 1
Study: GSE138756
